Gene set: Ligustrazine_SW 900
Species: Homo sapiens
Database: Harmonizome dataset Tahoe Therapeutics Tahoe 100M Perturbation Atlas
Description: Ligustrazine perturbation in SW 900 cell line (Tahoe Therapeutics)
Set type: drug perturbation
Association: gene-drug perturbation associations by differential expression of gene following drug perturbation
Measurement: gene expression by RNA-seq

Increased expression (100):
PTGS2, CXCL8, NAMPT, CANX, HSP90B1, HIF1A, FNDC3B, HNRNPU, NPM1, GBE1, OGA, TPR, PLOD2, AHR, ITGA1, RBPJ, HSPA5, CD109, PRRC2C, FAM13A, NAP1L1, RICTOR, RNF145, HSP90AB1, SOD2,
B4GALT5, SEC23A, PTK2, ITGA2, HELZ, SPAG9, SMAD3, EPS8, WAC, RBM39, ZNF292, MCTP2, UBR5, ETNK1, MARCHF6, TFG, RAD21, CEP350, MAP3K2, KDM3A, BIRC3, PPP2R2A, GOLGA4, TFPI2, TENT2,
CDC73, RUNX2, FNBP1, SPTBN1, ERO1A, SLTM, NRIP1, MAP4K4, SFXN1, CYP1B1, SUCO, HUWE1, YME1L1, PNISR, MAP4K5, NPEPPS, DST, COPA, NUP58, AFDN, ARID4B, SOS1, BZW1, TMEM165, FTH1,
ELL2, EREG, TM9SF3, XPO1, RAB8B, IRAK3, PTMA, PPFIBP1, LRRFIP2, KDM6A, COG5, PLIN2, RAB2A, SMOX, CENPF, BNIP3, RB1CC1, CALM2, KMT2C, PPP2R5E, PSMD14, ZMYM2, RANBP2, APLP2, FHIP1A

Decreased expression (100):
- GAPDH (glyceraldehyde-3-phosphate dehydrogenase)
- MT2A (metallothionein 2A)
- NRG1 (neuregulin 1)
- NDRG1 (N-myc downstream regulated 1)
- TMSB10 (thymosin beta 10)
- FTL (ferritin light chain)
- HMGA2 (high mobility group AT-hook 2)
- PHLDA1 (pleckstrin homology like domain family A member 1)
- POTEF (POTE ankyrin domain family member F)
- ENO2 (enolase 2)
- EGR1 (early growth response 1)
- ZSWIM6 (zinc finger SWIM-type containing 6)
- SYT1 (synaptotagmin 1)
- HSP90AA1 (heat shock protein 90 alpha family class A member 1)
- INTS6 (integrator complex subunit 6)
- SLC38A2 (solute carrier family 38 member 2)
- HMGA1 (high mobility group AT-hook 1)
- ACTG1 (actin gamma 1)
- MRPS6 (mitochondrial ribosomal protein S6)
- EFNA5 (ephrin A5)
- KCNMA1 (potassium calcium-activated channel subfamily M alpha 1)
- RPL35A (ribosomal protein L35a)
- CD55 (CD55 molecule (Cromer blood group))
- MAP1B (microtubule associated protein 1B)
- RPLP1 (ribosomal protein lateral stalk subunit P1)
- AEBP2 (AE binding protein 2)
- RPS6 (ribosomal protein S6)
- EXT1 (exostosin glycosyltransferase 1)
- MCL1 (MCL1 apoptosis regulator, BCL2 family member)
- PALLD (palladin, cytoskeletal associated protein)
- RPS19 (ribosomal protein S19)
- TGFB1 (transforming growth factor beta 1)
- RPL37A (ribosomal protein L37a)
- RASAL2 (RAS protein activator like 2)
- RPS11 (ribosomal protein S11)
- SLC2A3 (solute carrier family 2 member 3)
- RPL28 (ribosomal protein L28)
- EGFR (epidermal growth factor receptor)
- RABGEF1 (RAB guanine nucleotide exchange factor 1)
- FN1 (fibronectin 1)
- IFI6 (interferon alpha inducible protein 6)
- SOX4 (SRY-box transcription factor 4)
- RPLP2 (ribosomal protein lateral stalk subunit P2)
- KCNQ5 (potassium voltage-gated channel subfamily Q member 5)
- RANBP17 (RAN binding protein 17)
- LIMCH1 (LIM and calponin homology domains 1)
- FOSB (FosB proto-oncogene, AP-1 transcription factor subunit)
- NTN4 (netrin 4)
- RPS8 (ribosomal protein S8)
- RPL9 (ribosomal protein L9)
- LOC102724023 (glutamine amidotransferase class 1 domain containing 3B)
- TIMP2 (TIMP metallopeptidase inhibitor 2)
- GLIS3 (GLIS family zinc finger 3)
- RPS15 (ribosomal protein S15)
- HERC4 (HECT and RLD domain containing E3 ubiquitin protein ligase 4)
- RPS29 (ribosomal protein S29)
- RPS23 (ribosomal protein S23)
- CCSER1 (coiled-coil serine rich protein 1)
- ATP5F1B (ATP synthase F1 subunit beta)
- RPL36 (ribosomal protein L36)
- STC2 (stanniocalcin 2)
- ABR (ABR activator of RhoGEF and GTPase)
- IER3 (immediate early response 3)
- BICD1 (BICD cargo adaptor 1)
- TIMP1 (TIMP metallopeptidase inhibitor 1)
- NALF1 (NALCN channel auxiliary factor 1)
- NABP1 (nucleic acid binding protein 1)
- LMNA (lamin A/C)
- PKM (pyruvate kinase M1/2)
- WSB1 (WD repeat and SOCS box containing 1)
- SLC5A3 (solute carrier family 5 member 3)
- VCL (vinculin)
- AUTS2 (activator of transcription and developmental regulator AUTS2)
- TSC22D1 (TSC22 domain family member 1)
- DUSP6 (dual specificity phosphatase 6)
- RPL23 (ribosomal protein L23)
- LRRC23 (leucine rich repeat containing 23)
- CCND1 (cyclin D1)
- MT1X (metallothionein 1X)
- ERN1 (endoplasmic reticulum to nucleus signaling 1)
- FOSL1 (FOS like 1, AP-1 transcription factor subunit)
- BRD2 (bromodomain containing 2)
- RPL32 (ribosomal protein L32)
- RPL31 (ribosomal protein L31)
- RPL7A (ribosomal protein L7a)
- UBASH3B (ubiquitin associated and SH3 domain containing B)
- GNAS (GNAS complex locus)
- RPS14 (ribosomal protein S14)
- ATP2B1 (ATPase plasma membrane Ca2+ transporting 1)
- PFN1 (profilin 1)
- PIM3 (Pim-3 proto-oncogene, serine/threonine kinase)
- RPS16 (ribosomal protein S16)
- ATN1 (atrophin 1)
- S100A9 (S100 calcium binding protein A9)
- KDM4C (lysine demethylase 4C)
- IGF2 (insulin like growth factor 2)
- ABL2 (ABL proto-oncogene 2, non-receptor tyrosine kinase)
- CALM1 (calmodulin 1)
- NR4A2 (nuclear receptor subfamily 4 group A member 2)
- SPDYA (speedy/RINGO cell cycle regulator family member A)
